Organism: Homo sapiens
Source: Harmonizome dataset CMAP Signatures of Differentially Expressed Genes for Small Molecules
Set type: small molecule perturbation
Association: gene-small molecule associations by differential expression of gene following small molecule perturbation
Measurement: gene expression by microarray

Increased expression (97):
ACSBG1, ADAP2, ADTRP, ANKEF1, AP5Z1, ARFRP1, ARHGAP1, ATG3, ATP11A, ATP8B2, ATP9B, B3GAT3, BCKDHB, C1orf105, CAMKMT, CASP10, CD47, CDK13, CEP164, CES3, CFP, CMAHP, CSF2RA, CTRL, CXCL10,
DBT, DMTN, DNAJA4, DNAJB12, DOK1, DRD2, EPS15, EXT2, F12, FHIT, GCFC2, GHRHR, GNA13, GNL3L, GRM8, H4C3, HDAC7, IDH3G, IFI44, IFIT2, L3MBTL1, LILRB3, MAGED2, MAPK8IP2, MBP,
METTL5, MIIP, MILR1, MRPS12, MTMR7, NAB2, NINJ2, NIPAL2, PDLIM7, PHTF2, PIN4, PPFIBP1, PRDX2, PSD3, PSMD11, PTGS1, RAB33A, RBKS, RGS10, RPL14, RRBP1, SBF1, SCAMP5, SFI1, SFSWAP,
SH3BP2, SIDT2, SIN3B, SLC12A8, SLC16A7, SLC38A12, SMPD2, SPIDR, STAT6, SYNJ1, TAP2, TGFB3, TMEM231, TRIM58, TSC22D4, UBE2D4, VSIG10, WDTC1, YIPF4, ZNF236, ZNF254, ZNF783

Decreased expression (100):
CLDN15, DKK2, IMPDH1, BSCL2, HIRA, ZNF654, PIK3C2B, MGC12488, REV3L, FCGR2B, SLC29A3, MCRS1, LDAF1, MACF1, PTGS2, TUBA3C, DHX35, POLR1HASP, PLCB3, AP5S1, ZNF215, SLC25A22, BCL7A, MYO1E, EFHD2,
STIM1, RAB5B, CARD9, WT1-AS, TYW2, HCAR3, AHCTF1, ZNF302, DYM, MPI, MUM1, ZDHHC11, RPS6KB2, ZHX2, STEEP1, DNAJC1, WARS2, RNF2, CNNM3, KAT2A, BBS10, POR, ENO2, ORAI3, F3,
KATNBL1, DECR2, CENPT, SGTA, MDM4, XAF1, OAS3, CTSK, GPR63, SLC6A8, PHC1, PTDSS2, ZNF571, KIF13B, POLR1G, C11orf68, KIF18A, ITGAX, MED22, NDUFAF7, ZNF268, CRIP1, BNIP3, NHERF1, ULK1,
NABP2, NDRG1, STK16, MAPK12, HILPDA, EPHX1, NCAPH, LIN7A, DBR1, IFNAR1, CHD3, URB2, PIP4K2C, SETD6, PTCD2, AKTIP, PPCS, MCMBP, NINJ1, SPI1, SND1-IT1, MMP2, CISH, ZNF862, SHPK

Gene list: benzonatate-1843
